chlorpromazine-1822
Homo sapiens, Enrichr library Old CMAP

Set type: genes differentially expressed after treatment with a drug or compound
Resource: http://www.broadinstitute.org/cmap/

Up-regulated or higher (100):
AGR2, ALDH4A1, APOE, ARVCF, ASNS, ATF3, AUH, CA5B, CCL20, CCNA1, CCNG2, CCNO, CHAC1, CIDEC, CLDN1, CNNM2, CRELD1, CTH, CXCL2, CXCL3, CXCL8, CXCR2, DDIT3, DDIT4, DNAJB9,
DNAJC12, DSC2, DUSP1, DUSP5, FMO4, FNDC4, FSCN1, GABARAPL1, GNAO1, GPSM3, GULP1, HDAC9, HERPUD1, HMOX1, HSP90B1, HSPA5, HYOU1, ICA1, IDH3G, IFI16, IKZF5, IL1RAPL2, IL23A, IL24, IL6,
INHBA, INSIG1, KDM5C, KIF3C, KLF6, KLHL24, KLHL29, KMT5A, KRT16, KRT86, LMAN1, LRP6, LRRC15, MANF, MAPK11, MCTP1, MDFI, MTUS1, NAAA, NEAT1, PLCD1, PMAIP1, PRKCI, PTGS2, PTPN21,
PTPRR, PTX3, RPS3A, SAMD4A, SAT1, SDF2L1, SEL1L, SEMA3A, SLC30A5, SLC7A11, SS18, STC1, STC2, STK17B, SYNGR3, TFPI, TM4SF1, TMEM50B, TNFAIP3, TRIB3, TRIM2, WIPI1, ZFHX3, ZNF205, ZNF350

Down-regulated or lower (100):
FZD8, DSN1, NDC80, RNF123, WDR19, ARHGEF16, FJX1, MX1, ARMC6, HOXB13, ELOVL4, CBX7, CLEC16A, AGPAT3, CROT, PYCR3, CDC7, CHST10, ACOX2, GUSBP3, IFIT1, NAGPA, RNF170, TNFRSF11A, FADD,
APPL1, RGS20, FLJ22184, SLC2A8, ZBTB24, MNS1, C6orf47, NEIL3, FPGT, GPRASP3, QTRT1, ARHGAP45, LINC00339, NOC4L, CASP6, KIF11, ZDHHC14, ZNF692, THEM6, RPUSD2, EDC4, RPAP1, SLC38A10, ZMAT5, COA7,
BSCL2, UEVLD, MEIS1, SYNJ2BP, REXO4, XPNPEP3, IGFLR1, LIAS, POLR1G, PACSIN3, FBXL7, CTSV, HOXC10, MAPK12, NSMAF, ZNF134, ME3, ADAMTS3, PI4KA, KATNBL1, NUDT11, SLC38A12, GLDC, LPCAT1, PTPN13,
HDAC4, OR7E47P, TEDC2, ZNF107, FHOD3, IFI6, GEMIN6, ULBP2, PIN1, E2F8, GTF2H3, LYPLA2P1, PRMT7, TNFRSF14, SMARCD3, BHLHE41, B3GNT1, GALK1, CCNA2, GMIP, EFNA4, DDX31, FBXO46, ZNF273, SAP30L-AS1
